Organism: Homo sapiens
Source: Harmonizome dataset CM4AI KOLF21J CRISPRi Gene Perturbation Atlas
Set type: gene perturbation
Association: gene-gene perturbation associations by differential expression of gene A following perturbation of gene B
Measurement: gene expression by RNA-seq

Increased expression (266):
NXPH4, CACNA1F, OLIG1, SSTR5, CIITA, ASPG, NUGGC, FCRL5, RFPL3, CA4, GADL1, TPSD1, UCP3, LMO1, NXPH3, AKR1C2, FGL2, ZEB2, CNTNAP4, CASP4, RASSF10, ADTRP, PDZD9, SLC25A45, TMEM100,
GNAT3, EDDM3B, TMEM72, ARSH, LHX1, SGCZ, BTBD16, BTBD19, TWIST1, KRTAP13-4, GALP, TSSK1B, GHRH, ASCL5, HES2, SLC22A9, LRRC10B, KCNE4, GNRHR, MUC20, CORO6, TRPC5OS, AVP, AIRE, ATG4A,
CHRNB4, PRR29, OXER1, TNFRSF6B, LOC124906010, DDC, OTOF, AANAT, PNLIPRP3, BNC1, TCERG1L, TAF9B, ANO3, PCP4L1, SELL, ARL14EPL, MT3, H2BC1, TMEM238L, LHFPL7, CFAP299, TEX55, H1-8, WDR97, SPATA46,
CABCOCO1, KASH5, AJM1, CBLIF, GATA1, MMD2, STARD6, SLC22A16, KRABD1, SIX3, HRH1, ALK, UCN, FGD2, CHRNG, PPP3R2, SLC26A4, GNLY, SCARA5, ACTL8, IL1RN, RBM44, MIA, PGC, TMEM233,
FCGR2A, PEX12, AKR1D1, ERVFRD-1, CCDC17, PRB4, CD1D, CEACAM20, STAB1, AQP4, ARR3, MYLK2, RIBC1, PSG9, GLOD5, KLHL41, TMEM204, PGR, KLHL6, RSPH10B2, ADCY4, ALAS2, ZNF366, GNA15, MRLN,
S100Z, CSTA, KCNA2, FATE1, HKDC1, TRIM58, FBXO47, TTC16, NAT2, HTR1B, ZNF843, SAMD5, HLA-DQA1, SPATA25, TG, DCDC2B, PRSS33, TTC9B, GPR68, C2CD4D, MUC16, IL1A, TEKT2, CHI3L2, LRRK2,
OTOP2, MORN5, MT1M, MB, ALLC, EVI2A, MMP10, C9orf57, SLITRK6, SNTN, SCN3A, AMER2, GALNT15, RIIAD1, ASAH2, TMEM86A, SLITRK1, PIK3C2G, CLCA1, LIF, SMPD3, TRHR, DNAH8, CPZ, GPRC5A,
DEFB134, KRT17, SMYD1, MMP12, TGM6, TMPRSS12, LAMB4, DMTN, ITGAL, OR52N2, PTGR3, SUV39H2, TCL1B, COMMD3, CYSTM1, ATP10D, PDCD2, SMIM11, DBR1, MCM3, ABCG1, LMNB1, ASIC1, RAMP1, NBPF14,
CAVIN1, UNC45A, NDUFA2, DVL3, VPS11, RGL4, SMAP2, API5, GABRB3, TNKS2, SH3RF1, B3GNT8, MRPL51, BLTP2, COPB1, PCYT1A, PIGH, LSM10, MEOX2, C5orf58, INTS7, PTPRK, PFDN6, ZNRF2, C1orf115,
ITPRID2, RIPOR1, ALKBH7, GSG1L, STBD1, CUTC, LRP2BP, RTN3, SOCS7, TNNT1, PTPRZ1, ZNF250, TMEM151B, JKAMP, SNTA1, ZNF678, IPO9, TOPORS, AIM2, DCAF8, TCEANC2, HMGN5, COX7A2L, PLLP, TIPE3,
TONSL, PPIA, OGG1, TSPO, DOCK7, JARID2, SFRP1, CEP104, ZGRF1, TMEM87B, SERTAD4, MAML3, MMP16, STX2, MEAF6, ABI2

Decreased expression (148):
- ZNF610 (zinc finger protein 610)
- ST18 (ST18 C2H2C-type zinc finger transcription factor)
- KCNH4 (potassium voltage-gated channel subfamily H member 4)
- TRPM8 (transient receptor potential cation channel subfamily M member 8)
- C1QL2 (complement C1q like 2)
- LENG9 (leukocyte receptor cluster member 9)
- AMBP (alpha-1-microglobulin/bikunin precursor)
- CCDC158 (coiled-coil domain containing 158)
- BDKRB2 (bradykinin receptor B2)
- RAB40A (RAB40A, member RAS oncogene family)
- NHLH1 (nescient helix-loop-helix 1)
- OR56A3 (olfactory receptor family 56 subfamily A member 3)
- CYP2F1 (cytochrome P450 family 2 subfamily F member 1)
- PPP1R37 (protein phosphatase 1 regulatory subunit 37)
- GPR22 (G protein-coupled receptor 22)
- HYPK (huntingtin interacting protein K)
- RSPH1 (radial spoke head component 1)
- NMUR1 (neuromedin U receptor 1)
- SCN2B (sodium voltage-gated channel beta subunit 2)
- KCNJ3 (potassium inwardly rectifying channel subfamily J member 3)
- TMEM184A (transmembrane protein 184A)
- GLB1L (galactosidase beta 1 like)
- TMEM229A (transmembrane protein 229A)
- PCDHA5 (protocadherin alpha 5)
- MST1R (macrophage stimulating 1 receptor)
- CLDN34 (claudin 34)
- PLAC8 (placenta associated 8)
- ACTA2 (actin alpha 2, smooth muscle)
- CCDC184 (coiled-coil domain containing 184)
- CAPN3 (calpain 3)
- SMIM47 (small integral membrane protein 47)
- KLK4 (kallikrein related peptidase 4)
- GPAT3 (glycerol-3-phosphate acyltransferase 3)
- MOB3C (MOB kinase activator 3C)
- IRF2-DT (IRF2 divergent transcript)
- LOC122539214 (Zinc finger protein LOC122539214)
- C19orf85 (chromosome 19 open reading frame 85)
- RHCE (Rh blood group CcEe antigens)
- LCN2 (lipocalin 2)
- SPMAP2L (sperm microtubule associated protein 2 like)
- SNAP91 (synaptosome associated protein 91)
- KCNE5 (potassium voltage-gated channel subfamily E regulatory subunit 5)
- TSSK3 (testis specific serine kinase 3)
- SLC15A1 (solute carrier family 15 member 1)
- F12 (coagulation factor XII)
- MVK (mevalonate kinase)
- SLC44A2 (solute carrier family 44 member 2 (CTL2 blood group))
- CR2 (complement C3d receptor 2)
- KANSL3 (KAT8 regulatory NSL complex subunit 3)
- RBM18 (RNA binding motif protein 18)
- GARIN1B (golgi associated RAB2 interactor 1B)
- GFUS (GDP-L-fucose synthase)
- PABPC5 (poly(A) binding protein cytoplasmic 5)
- TCTN2 (tectonic family member 2)
- SPATA21 (spermatogenesis associated 21)
- CTCFL (CCCTC-binding factor like)
- CRACR2A (calcium release activated channel regulator 2A)
- TMEM192 (transmembrane protein 192)
- DPPA4 (developmental pluripotency associated 4)
- ECD (ecdysoneless cell cycle regulator)
- ABCC8 (ATP binding cassette subfamily C member 8)
- PTGES3L (prostaglandin E synthase 3 like)
- MALRD1 (MAM and LDL receptor class A domain containing 1)
- RPLP1 (ribosomal protein lateral stalk subunit P1)
- PSME4 (proteasome activator subunit 4)
- TSPAN18 (tetraspanin 18)
- ETFB (electron transfer flavoprotein subunit beta)
- FAM171A1 (family with sequence similarity 171 member A1)
- PPT1 (palmitoyl-protein thioesterase 1)
- TMED4 (transmembrane p24 trafficking protein 4)
- TRAM2 (translocation associated membrane protein 2)
- SYN3 (synapsin III)
- LIG4 (DNA ligase 4)
- DCAF1 (DDB1 and CUL4 associated factor 1)
- AP3S1 (adaptor related protein complex 3 subunit sigma 1)
- ACAA1 (acetyl-CoA acyltransferase 1)
- PCGF5 (polycomb group ring finger 5)
- RPS13 (ribosomal protein S13)
- DNAJC15 (DnaJ heat shock protein family (Hsp40) member C15)
- ITGA2B (integrin subunit alpha 2b)
- RNASEH1 (ribonuclease H1)
- URB1 (URB1 ribosome biogenesis factor)
- MIEN1 (migration and invasion enhancer 1)
- LRRC49 (leucine rich repeat containing 49)
- REPIN1 (replication initiator 1)
- TNFRSF1A (TNF receptor superfamily member 1A)
- ZNF75A (zinc finger protein 75A)
- METAP1 (methionyl aminopeptidase 1)
- EML1 (EMAP like 1)
- HFE (homeostatic iron regulator)
- PYDC1 (pyrin domain containing 1)
- CCNE2 (cyclin E2)
- ISG20 (interferon stimulated exonuclease gene 20)
- GDF5 (growth differentiation factor 5)
- TOMM7 (translocase of outer mitochondrial membrane 7)
- CTDSP1 (CTD small phosphatase 1)
- PSMA5 (proteasome 20S subunit alpha 5)
- NCOA5 (nuclear receptor coactivator 5)
- GNL3 (G protein nucleolar 3)
- LRP12 (LDL receptor related protein 12)
- THAP11 (THAP domain containing 11)
- ATOSB (atos homolog B)
- ESRP2 (epithelial splicing regulatory protein 2)
- NPIPB6 (nuclear pore complex interacting protein family member B6)
- ZNF689 (zinc finger protein 689)
- ZNF682 (zinc finger protein 682)
- TMX4 (thioredoxin related transmembrane protein 4)
- DESI2 (desumoylating isopeptidase 2)
- LNP1 (leukemia NUP98 fusion partner 1)
- GEMIN6 (gem nuclear organelle associated protein 6)
- NELFE (negative elongation factor complex member E)
- RSBN1L (round spermatid basic protein 1 like)
- TAS2R20 (taste 2 receptor member 20)
- BLOC1S4 (biogenesis of lysosomal organelles complex 1 subunit 4)
- DXO (decapping exoribonuclease)
- TBC1D23 (TBC1 domain family member 23)
- PFN1 (profilin 1)
- NCSTN (nicastrin)
- AGAP1 (ArfGAP with GTPase domain, ankyrin repeat and PH domain 1)
- POGK (pogo transposable element derived with KRAB domain)
- CDC42SE1 (CDC42 small effector 1)
- ANKRD13C (ankyrin repeat domain 13C)
- PDPK1 (3-phosphoinositide dependent protein kinase 1)
- BID (BH3 interacting domain death agonist)
- NME4 (NME/NM23 nucleoside diphosphate kinase 4)
- CCZ1 (CCZ1 vacuolar protein trafficking and biogenesis associated)
- EXOC7 (exocyst complex component 7)
- SYNPO2 (synaptopodin 2)
- C14orf132 (chromosome 14 open reading frame 132)
- ZNF823 (zinc finger protein 823)
- CRISPLD2 (cysteine rich secretory protein LCCL domain containing 2)
- EEF1A2 (eukaryotic translation elongation factor 1 alpha 2)
- TAF1B (TATA-box binding protein associated factor, RNA polymerase I subunit B)
- APBB2 (amyloid beta precursor protein binding family B member 2)
- NBAS (NBAS subunit of NRZ tethering complex)
- ZNF706 (zinc finger protein 706)
- ZNF101 (zinc finger protein 101)
- SET (SET nuclear proto-oncogene)
- ZBTB9 (zinc finger and BTB domain containing 9)
- NUMBL (NUMB like endocytic adaptor protein)
- FABP3 (fatty acid binding protein 3)
- CHRNA7 (cholinergic receptor nicotinic alpha 7 subunit)
- RNF212 (ring finger protein 212)
- EXOC1 (exocyst complex component 1)
- KLHL26 (kelch like family member 26)
- TVP23C (trans-golgi network vesicle protein 23 homolog C)
- FXYD7 (FXYD domain containing ion transport regulator 7)
- CDC23 (cell division cycle 23)

Gene list: RGS5
regulator of G-protein signaling 5. This gene encodes a member of the regulators of G protein signaling (RGS) family. The RGS proteins are signal transduction molecules which are involved in the regulation of heterotrimeric G proteins by acting as GTPase activators. This gene is a hypoxia-inducible factor-1 dependent, hypoxia-induced gene which is involved in the induction of endothelial apoptosis. This gene is also one of three genes on chromosome 1q contributing to elevated blood pressure. Alternatively spliced transcript variants have been identified. [provided by RefSeq, Dec 2011] (NCBI Entrez Gene Database, 8490)
